Gene list: CPC019 PC3 24H-BRD-K60297835-10.0
Species: Homo sapiens
Database: Enrichr library LINCS L1000 Chem Pert
Set type: genes differentially expressed after treatment with a drug or compound
Resource: https://clue.io/

Up-regulated or higher (18):
NPR2, CA4, CLDN7, CEP72, ARHGAP33, HNRNPH3, GREM1, CCDC144A, NOS3, CDC14B, ADAR, HBB, ABHD2, ABCC8, HDAC6, CEP85, ATF1, ATP1A1

Down-regulated or lower (8):
ADGRE3, ARRB2, ASGR2, C6orf62, CNOT4, CXCR4, FBN1, GUCY1A2
